# A549_GSK J1_1µM_24h

Organism: Homo sapiens
Source: Harmonizome dataset Sci-Plex Drug Perturbation Signatures
Set type: drug perturbation
Association: gene-drug perturbation associations by differential expression of gene following drug perturbation
Measurement: gene expression by RNA-seq

GSK J1 1µM perturbation in A549 cell line at 24h timepoint (Sci-Plex)

Increased expression (500):
GAPDH, ALDH3A1, KRT8, ENO1, RPLP1, FLNA, AKR1B10, PKM, KRT81, MED13L, ALDH1A1, UBL4A, GPX2, SCD, AKR1C1, MUSK, KRT18, AGR2, FTL, ATP2B1, PPIB, RPL8, P4HB, BSG, SMYD3,
VPS72, ACTN4, PLEC, RPL37A, EXT1, MAP7, SIK3, VCL, TBC1D8, HSP90AA1, KYNU, FADS2, AKR1C3, HSPA5, TUBB, PRKDC, ATRX, PCYOX1, ROBO1, ZMYM4, SLC44A1, JUP, CLIP1, GNPDA1, EZH2,
DCBLD2, KDELR1, TPI1, SRPK2, ANXA1, RPL15, SRRM2, VCAN, SNRPB, ATP1B1, MCMBP, PHACTR4, SLC7A11, RBL1, PDZD8, HMGA1, WNT7B, ALCAM, CALR, PDS5A, VIM, EEF2, ACER3, AATF, GTF3C2,
RPLP2, RHOA, RPS5, CLPTM1, TM4SF1, CANX, ZC3HAV1, RPS7, EIF4B, CEACAM6, CA12, FBXO17, HMGB1, PPP2R5E, PRRC2C, RNASEK, INTS7, HSP90B1, TMSB10, ATP5F1E, SEMA3C, GANAB, ZCCHC7, AKR1C2, FTH1,
PDIA6, GDE1, IGSF11, TNS3, PCDHB16, ZFHX3, TRAM1, FBXW7, RPS23, CD151, CELF1, PTPRM, YWHAE, CLDN2, S100A10, ZBTB38, ANXA2, RBBP6, MGLL, SCARB1, RPL23, RPS27A, CENPP, TMCC1, ACTG1,
USP8, NSRP1, HACL2, PRRC2B, RHOT1, PCMT1, ACLY, UBA2, HUWE1, LMO7, RPS27, ST6GAL2, EIF5AL1, FNBP1L, HADHA, CHCHD3, MYCBP2, RUVBL1, IGF2BP1, CALU, HOMER2, ERGIC1, ZZEF1, PLPP1, POLA1,
TUBA1B, EPN1, CORO1C, POLR1A, ATF7IP, ARHGDIA, SLC35F5, OSBPL10, TOP2B, SECISBP2L, ST3GAL2, CHD9, TANC2, DNMT1, DAND5, POTEF, TANGO6, NETO2, ESYT1, IL6ST, PXDN, KPNA4, MTF2, EVA1C, AHCY,
PPP6R3, ABI2, COPB1, ITGB5, IQGAP1, SLC2A1, CPNE1, NEK1, SPECC1, SSR2, KIAA0232, CCDC88A, IPO7, EPAS1, FLNB, DGKG, SPTBN1, HDLBP, LMAN2, FUS, MSH2, APLP2, SEPTIN10, POM121C, HNRNPUL1,
RPS29, CAND1, MFSD12, DHDDS, PCNX4, CD44, NRCAM, ERGIC2, TLK1, PFN1, NEK9, RPS2, MTUS1, RACK1, CTSD, SDF4, TBCD, HELLS, MMS22L, CTSA, WDR62, MRPS18B, BRAF, SFTPA2, UGDH,
KIAA1549, TM4SF20, UIMC1, BZW2, PLD5, SLC38A10, SUMO2, RBM15, MIA2, ATAD5, KMT2A, HM13, PPDPF, PDGFD, KCTD1, ATP5MC2, KIAA1671, GALNT2, HIP1, PPP3CA, SH3RF1, NUMB, LRIF1, IMMP2L, MUC5B,
NPRL3, GFOD2, GLI2, GOLM1, LPGAT1, HERPUD2, PELI2, TCF7L2, BBX, SEC62, RPL7, MTHFR, PHB2, ADNP, MTDH, DOCK9, TMEM184C, TBC1D5, MFHAS1, NME1, AHNAK2, CEP128, HSPH1, GATAD2B, LRP10,
KLHL15, ITGB3BP, HAT1, GSTP1, ZFAND3, RPS9, GPS2, ARL6IP5, COL4A2, HSP90AB1, SEC11A, TCP11L1, NKRF, MANF, PUM3, TMTC3, TSPAN4, ATXN2L, IGFBP3, CLEC16A, NUCB1, ADAR, TPM2, UBR3, TRIM28,
EVL, STARD13, MGST3, EXOC6, CREBBP, RNPS1, UBOX5, CCNK, NSFL1C, CD63, TAGLN2, BUB1, DDAH1, RFX7, LPAR1, ZMIZ1, MAPKAP1, HDAC1, ITGB4, WARS1, B4GALT6, HACD3, RPL7A, DDRGK1, PIR,
ANTXR1, PGRMC1, ERBB3, XPO1, DIAPH1, PPTC7, CENPE, HSPD1, PDCD11, MBD4, PITRM1, COX8A, PCCA, AHI1, CADM1, LAPTM4B, S100A6, SYNGR2, CHD6, RECQL, KIAA0753, SLC3A2, NHERF1, REST, TCAIM,
UPF2, ELOB, RASSF8, YWHAB, JAK1, CHST3, CCT3, PLP2, SASH1, NFE2L2, DNAJC2, EPN2, AUTS2, KIFC3, LPIN2, ZRANB3, LMNB1, TET1, TNS4, PHLPP2, PSMA5, HPRT1, NHSL3, HIPK2, PLCE1,
CUX1, EXO1, HDHD3, ATIC, LARS1, ZDHHC3, SCFD2, HCFC1, OSGIN2, FAM120C, FANCL, C19orf53, CSDE1, EPB41L2, SFI1, PPP1CA, CALM2, CBR1, LAMP1, ZNF451, FBXL5, SEC63, SYPL1, ID3, NIN,
CNN2, ZNF518A, RNF111, RAB15, ACTR10, TTC39C, COBL, RAP1B, LMAN2L, R3HDM2, RNF217, XRCC6, SAMD5, LAPTM4A, HINT1, ZFAND5, DPYD, GLRX3, FARP2, INSR, ARPC4-TTLL3, TFDP2, RRM2, DYNC2I2, GABRB3,
DNPEP, ECHDC1, DOK4, PRELID2, RPL39, TMEM92, FASN, LBR, BUD23, NEK3, SPC25, SHC1, ENOX2, ARHGEF12, SLC31A1, NME4, YBX3, MAGI3, PHGDH, NSD1, CTPS2, EIF4G1, ACO2, NAXE, GLMN,
STYXL1, TSC22D1, TAF2, FERMT2, TNFRSF10B, NOP56, SMPD4, FBL, CPNE4, GSPT1, SETBP1, COX5B, SH3BP4, RPS14, PIGX, RPL12, CDK10, HBS1L, CYBA, DMXL2, ANLN, RPL27A, PPIG, PROCR, SON,
NCOA3, PLEKHA3, DHRS7, SUPT3H, ZNF37A, PDLIM5, MIMS1, LDHA, SUCLG1, CPA6, HSD17B12, RPL26, SKAP2, KRT19, AP2S1, SCAF1, IVD, ERGIC3, TM9SF2, SLC35F6, IDH3B, MTHFD1, PDSS2, DDX55, TMEM267

Decreased expression (500):
TXNRD1, ZBTB20, PDE4D, SIPA1L3, PTGR1, RBFOX3, MCU, AOPEP, KANSL1, EXOC6B, TTC28, MGST1, THSD4, GPC6, ABCC2, SYT1, NCOR1, EHBP1, MDM2, JMJD1C, GPCPD1, DOCK5, TFPI, NF1, EIF4G3,
ABCC3, LGR4, WWTR1, NFAT5, GPRC5A, RBM6, USP9X, PRKCA, CAMK2D, ARHGAP26, SLC22A3, PDE10A, VMP1, WWOX, FMNL2, ANKRD17, AHCYL2, ASPH, GLIS3, RAB1A, NTN4, RNF19A, SLC35F3, GCLC, ERRFI1,
GPATCH8, MKLN1, CNTN1, FAF1, DLGAP3, R3HDM1, MLPH, CRIM1, AGO2, OPHN1, RPS11, RNF216, EPB41L1, ITFG1, PTPRJ, FOXP1, NR3C1, EGLN1, TUBD1, DAPK1, CNTNAP3B, FNDC3B, TGFBR2, TNKS, ANKRD11,
UBE2K, SKIL, UBR5, SQSTM1, CSGALNACT1, BICC1, TBC1D22A, GALNT15, SPIDR, ARID2, MAP3K14, RBM47, CDC27, RAB10, KMT2E, TNPO1, RHPN2, RBM23, ARID4B, MIS18BP1, FHIT, BMPR1B, PTGES2, NSMCE2, MRTFA,
CCDC57, SMAD3, OLA1, LSM14A, NUDT19, SVIL, SLC23A1, DENND4C, GNB1, LUC7L, ARHGAP5, MYADM, COL5A2, RPS6KC1, RNF145, SPAG9, HERC4, SETD5, CLIP2, THOC2, AP1G1, VEZT, IRS2, ZFP64, TTC17,
AKAP12, PLCB1, TNRC6B, POGZ, NPEPPS, RHEB, FN1, ARIH1, GTF2IRD1, UBE2H, PDE8A, RSF1, LRMDA, RIOK3, SYNJ2, SPATS2, FOXJ3, DENND4A, OGA, CP, ATAD2B, SUCLG2, KDM2A, SLC25A2, IST1,
NHSL1, TRPM7, RANBP17, DSCAM, SEPTIN6, BCAS3, BCL2L1, FBXL20, ELF3, CAMKMT, RNF38, PER2, SLC7A5, MLLT3, PPP1R21, YAP1, ANKRD27, KDM3B, SCN8A, DNMBP, SRGAP1, LRIG2, PTEN, FOSL1, MTA3,
USP3, PARD3, DTNB, TACC2, DIAPH2, NR1D2, CCDC91, ZNF292, PUM2, TNRC6A, FAM177A1, UNC13B, RUFY2, KRT7, PRKD2, PLEKHA6, MYO18A, VPS35L, SOS1, RPN2, RABGAP1L, MPHOSPH9, ST7L, PTGES3, ESF1,
DENND1A, GCC2, PARD3B, ARL15, TGIF1, RALGAPA1, NAA15, PRKCE, WDPCP, DLG5, TMEM87A, CDC42BPB, NIPSNAP2, BRD4, SLC39A11, AREG, ANKRD44, ABL1, TBK1, LRRK1, MAML3, PLD3, RBM20, SMAD2, RPS8,
TRA2A, FBXO11, CDK19, HSPA9, ANAPC5, EIF3A, AMMECR1, PRDX1, RERE, ANXA4, RAB5A, AP3D1, ERC1, PCDH9, GFPT1, HDGFL3, SREBF2, LTBP1, VPS53, PRPF6, RALGAPB, HIBCH, LPIN1, RAB6A, DST,
NKTR, AP1S3, PSMD14, RHBDD1, ZNF652, FAM20B, DENND6A, RASA2, NUFIP2, SINHCAF, ITPA, SH3D19, METAP2, H4C3, CKAP5, USP15, RPL37, DDX6, FBXW4, CEP350, HACD1, TMED8, FNBP4, RPH3AL, HEATR1,
LIMD1, MSI2, THSD7A, DCLRE1C, ETF1, SOS2, RSPRY1, HACD2, MDFIC, PCBP2, TOMM40, SLC38A1, DEAF1, ACOD1, GMDS, SP3, PLS1, TYW1, GBE1, BRD3, SEC31A, PEAK1, WDR43, CMTM8, SERPINB6,
WWC1, UBP1, DDI2, RAI1, BDP1, USP47, ATE1, ARHGAP24, AKAP8, GCN1, AP3B1, UBN2, VASP, MTFMT, PDE7A, TMED10, CLASP1, DCAF10, PGK1, SGCD, BCL2L13, PRPF8, USO1, DDX42, RPS12,
SPAG1, SLC2A3, ATXN7L1, PICALM, SLC38A9, MTMR3, UTRN, IPO9, PANK2, TBC1D15, PLA2R1, ACTR3, RLF, NEDD4, ABL2, PHF21A, MACO1, KIF4A, SEZ6L2, IWS1, UGGT1, GABPB1, DIS3L, TAF15, CENPB,
MCCC2, EFNA5, RC3H2, TMOD3, CLIP4, ENAH, PAPSS2, KHSRP, NSD3, KIAA0319, PDCD6IP, CBX1, NNMT, MFF, E2F6, RSL24D1, WTAP, KCMF1, PTMS, C1RL, HECTD1, STIM1, LCOR, ETFA, WDR82,
HILPDA, ABI1, MYOF, ACTN1, SLC20A2, CEP89, EIF4A1, DIPK1A, MYO19, STX1A, KDM4B, JARID2, ERP44, ZFAND6, GNB5, DYM, PTAR1, ZNF280D, MRPS27, HERC1, CDC73, GRIPAP1, TMEM131, WNK1, SERBP1,
RICTOR, MYO1D, NSD2, SAMD4B, ZNF638, FGF13, NBAS, EPB41, ADAMTS10, PHC3, CPNE8, ELOF1, ZNF124, AURKB, CADM2, SPPL3, LRRFIP1, ID1, DYNC2I1, EGR1, UBXN7, NCKAP1, DUSP4, SHLD2, KIF3C,
GRB2, SLC33A1, FCGBP, KAT6B, RPS19, BTG1, FAM117B, CAMK2G, RTF1, PALS2, IMMT, ATXN2, RAB3GAP2, ADIPOR2, DNAJC5, KIF13A, TMEM260, PYGO1, RRAS2, DDX10, EPC1, AHCTF1, METTL8, GRAMD1B, FAR1,
SAE1, GYS1, BASP1, RCC1, PSME4, ZC3H13, CYB5B, RPS6KB1, AGMO, ANAPC11, GTPBP4, HECW2, MPZ, LGALS8, LRBA, ANKRD33B, PCED1B, TAF1, CHST11, RPL4, VPS13A, PREPL, NUP98, MAP3K20, LETMD1,
COL4A5, WDR45B, PAPPA, ATP9A, VPS4A, RNF213, HLCS, RAI14, MAP3K5, GRAMD1A, TAX1BP1, CASP8, ZNF655, WDR44, USP32, PBX3, PIF1, PEX14, IDE, LAMC1, MPZL1, USP33, USP53, TENT4A, RHOF
